Organism: Mus musculus
Source: Enrichr library RNAseq Automatic GEO Signatures Mouse
Set type: genes differentially expressed between conditions of a GEO RNA-seq study

Up-regulated or higher (250):
Rftn1, Mx2, Ccl2, Dhrs7c, Eps8l1, Mki67, Gm10600, Gm13712, Gldc, Sfrp4, Fam221a, Sgsm2, Atp10b, Gm10046, Alb, Oaz1-ps, Syngr1, Olfml2a, Pakap, Serpinb5, Armc3, Abca7, Tmem144, Asprv1, Gm17081,
Saxo4, Wdr72, Col14a1, Bmf, Rps2-ps10, Mgat4b, Serpina1c, Slc16a6, Gpnmb, Fn3k, Sh3rf2, Ggta1, Slitrk6, Hrc, Frmpd4, RP23-354L18.6, Stac3, 1700001J11Rik, Map2, Ank3, Tmem150a, Ston2, 4930578G10Rik, 1700028K03Rik, Cd247,
Gm13302, Dipk1c, Zfp36l2, Efr3b, Dapk2, Dchs2, Rin2, Serpina1b, Lpin2, Asb10, Ppp1r1b, Gm10167, Phf11d, Trpc4, Prr16, Gm14411, Fbxo47, Sox4, Col27a1, Tnxa, Aass, Gm16867, Lgmn, Lrrc18, Zfp36l1,
Chrnb1, Prl2c3, Pak3, Pak5, Podxl2, Ccn5, Blnk, Kif21b, Trim63, Mmp3, Itgb1bp2, Adgrb2, Pmel, Dut, Lrrc8b, Zfp454, Apob, Tmem200a, B230217C12Rik, Mrc2, Fbxl15, Grem1, Shd, Plekhg1, Capn3,
Gm18186, Phf21b, Retreg1, Ccl21d, Map4k4, Syn3, Selenop, Nr2c2ap, Vsig4, Aspm, Ube2l6, Kcna7, Arhgap24, C1qtnf7, Vamp5, Ahcyl, Ppfia4, Prex1, Or2t47, Pla2g3, Gas7, Slc25a27, Or2t29, Pla2g2c, Cryz,
Masp1, Dgkk, Cpne6, Msh3, Arhgef3, Gxylt2, Meioc, Zfp185, Ppp1r3g, Dock4, Atp8a2, Aig1, Gm14410, Gpr176, Igha, Flt1, Raph1, Hpx, Gm5084, Kcnmb4, Fam184b, Tvp23a, Ap2m1-ps, RP23-434H18.4, Ret,
Serpina1a, Cdkn1a, Gpr85, Ifi30, P2ry12, Perm1, Gm11652, Rhobtb2, Susd4, Lvrn, Fgf16, Lmntd1, Or2t43, Gm14042, Pkdrej, Man2b1, Gnptg, Dusp1, Gm31532, Kcna6, Ltk, Serpina3k, Fgf14, Nalcn, CT868723.1,
Spata31f1d, Dnhd1, Lrtm2, Gm15791, Nupr1, Frmd4b, Slc6a7, Gm2163, Eln, Man2b2, Sirpa, Gng7, Phactr1, Smpd3, Or2t48, Nkx2-9, Tnni3, Nphp4, Colec11, Pou2f2, Neurl1a, Cth, Pf4, Scn4a, Xylt1,
Tmem212, Gm15078, Mup3, Tbr1, Slc16a2, Vav3, Asb12, Gm13301, Dnah6, Fsbp, Fam151a, Tdrd6, Scg3, Plce1, Itm2a, Cp, Tssk4, Gm16204, Slc38a3, Fundc1, Dok7, Stard8, Sv2a, Lonrf3, Fzd9,
Macroh2a3, Gfra3, Tmod4, Spata31f1b, Crhr2, Pira2, Zfp608, Cdrt4, 1700073E17Rik, Clcn1, Tmem52, Slc25a21, Clec2i, Prickle4, Lypd8l, Trim58, Gm8116, Mylk2, Uts2r, Slc44a1, Cables1, H2ac13, Syt15, Col6a6, Sphkap

Down-regulated or lower (250):
Prx, Pdlim4, Prss23, Bltp3b, Ccn3, Lancl3, B3galnt2, Popdc2, Pfkp, Ikzf5, Slc51a, Pdcd2l, Ctdp1, Fads2, Tmem43, Chsy3, Zfp568, Klhl23, Gm43191, Gm45234, Bag2, Proser2, Gpr21, Emc8, Vwc2,
Cdh6, Cav1, Nup88, Gm11627, Vasp, Itpa-ps1, Capn12, Cox6c2, 0610009L18Rik, Tnfrsf11a, Nmrk2, Spr, Gm5837, Eif3f, Crtc3, Tpm2, Tyw3, Unc45a, Flna, Trpv2, Mblac1, Chd3, Gm5915, Slmap, Aoc3,
Gm5518, Abracl, Ism2, Emid1, Gas2l1, Scube3, Fzd8, Plcb4, Msrb1, Ldaf1, Pfn1, Itga5, Slc75a1, Pwp2, Ecrg4, Ereg, Cnn2, Wdr13, Fau, L1td1, Peg10, Flnc, Camk2g, Lmod1, Ccm2,
Ccdc85b, Nfya, Pgm5, Fosl1, Lims2, Exosc4, Dysf, Dtna, Rhobtb1, Tln1, Gm17324, Pdcl3, Rhoj, Plekho2, Mcam, Rab27a, Ly75, Rpl28, Tm6sf1, Tpm1, Gria1, Pnck, Lsm3, Csrp1, Cfap44,
Tmem252, Pcdh7, Prkab2, Lrch1, Clmb, Fryl, Clic4, Actg2, Noxo1, 9130008F23Rik, Cnn1, Sprn, Gm3636, Vstm2b, Rap1gap2, Elf1, Cemip2, Optc, Glipr1, Arl4a, Ccdc88c, Zfp987, Adcy5, Inka2, Tagln,
Ppp1r14a, Trim47, Qsox1, Gm10654, Angptl7, Ethe1, Cbr2, Vasn, Ppp1r18, Rfx2, Ppp1r12a, Hmgn3, Tacc2, Dapk3, Dgkg, Kank2, Bak1, Paf1, Slfnl1, Mylk, Cdkl5, Fgfrl1, Gne, Rusc2, Syt2,
Olig3, Marveld1, Irf3, Hmgb1-ps3, Rasl12, Ttc28, Filip1l, Svil, Gm10642, Mertk, Atcay, Crlf1, Cavin3, Gm29427, Lims1, Stk35, Acta2, Etv6, Ehbp1l1, Art3, Gm21769, Ilk, Plcb3, Greb1l, Rfx1,
Rpl18, Acsbg2, Tgfb1i1, Xk, Anapc15, Fancc, Malt1, Cimip2b, Arc, Txnrd3, Srf, Gm13889, Lonrf1, Rab17, Guca1b, Tes, Mif-ps, Myl9, Arhgef25, Nacad, Kcnmb1, Dusp10, Sphk1, Rbpms2, Map1b,
Popdc1, Rps6ka4, Ifitm10, Itih4, Bmp3, Perp, Or52ae9, Entpd1, Sgca, Sync, Stk17b, Nhsl2, Sntb1, Siral2, Gm43744, Gm14631, AI661453, Wdfy1, Peli1, Artn, Myl6, 2200002D01Rik, Gm44503, Gm15217, Gm42878,
Rock1, Schip1, Prr5l, Atp8b1, Synpo2, Spta1, Plac9, Gm2531, Myh11, Lama4, Krt80, Peli2, Ntn4, Pbxip1, Pdlim7, Astn2, Ror1, Nes, Rpl10a, Gcnt2, Coro1c, Gm21596, Stimate, Gm44307, Mical1

Gene set: Vascular Smooth Selective Srf GSE138824 1
Study: GSE138824
